A549 PRACINOSTAT 10UM 24H
Homo sapiens, Enrichr library Sciplex Drug Perturbation Signatures 2025

Set type: genes differentially expressed after treatment with a drug or compound
Resource: https://jaspar.elixir.no/

Up-regulated or higher (500):
PIKFYVE, ARL6IP1, RNGTT, UBE2H, SEC22A, CD46, GPN3, PCSK7, UBN1, AKAP9, SMG6, BMERB1, ACSL3, SPPL3, BSG, HECTD4, VTI1A, CAVIN1, MVD, PITRM1, ARHGAP9, DHCR7, ZNF106, ARMC9, SERPINB1,
GPRC5A, GSTP1, RTF2, NUP98, MYL6, EHD1, ABCB9, CHORDC1, NR4A1, SKP1, ATP6V1H, H1-10, AFTPH, TMED10, GLYR1, MUSK, TGM2, H4C8, PPHLN1, DNAJC1, OSBPL9, HYCC2, BCAM, UBL4A, ZYG11B,
ATP6V1A, TTC1, NOL10, TTLL10, SUPT5H, UBR3, MRPL13, EIF3H, TAMM41, GOLGB1, PKM, SENP2, LRBA, COX6A1, ULK4, MSL2, HYCC1, METAP2, PHF14, ETFA, PREPL, AKAP13, VTA1, KDM6A, LMTK2,
TCTN3, SPTAN1, UGGT1, RPLP1, ACSBG1, SEPTIN10, TBC1D17, NXN, ACLY, GLS2, CCDC88A, VMP1, CHKA, PPFIA1, SSBP2, KDM5B, LYST, SFMBT2, FAM234A, MARK3, RPS2, SLC25A1, TAOK3, SH2D4B, KDSR,
TMTC2, INSIG1, WDR37, SQSTM1, RAB1A, CLTC, USP15, SKAP2, RPL28, UBB, RHOA, CEP290, ITPR2, ABCA7, MT2A, ZSWIM6, PRUNE2, LPCAT3, USP32, YWHAB, MAPKAP1, CERS6, CHGB, WASL, POLR2L,
P4HA1, DLGAP3, LMTK3, ELOVL5, ZFP90, KATNBL1, HSPA4, USP25, GRN, VPS26A, FBRSL1, RBBP5, FDFT1, FAM117A, PTPRN2, TMTC3, MORF4L1, TMEM135, DENND3, EDA, LMBR1, ETV7, TBC1D32, TMBIM6, RABGAP1,
ATP6V1D, VRK3, TBCE, HLTF, STC1, BAIAP2, SORBS1, COL26A1, ATP5F1B, DNAI1, DNAH12, CCN2, EGFL7, FAM13B, GPBP1, LPIN1, HSD17B12, DBI, RALY, TM7SF2, ODF2, KLHDC10, EMC3, PPM1G, ROBO1,
EXT1, BAZ2A, PTEN, ACACA, CALM1, SIL1, ATP6V0A1, FBXL2, UBE2B, ATRN, FRMD5, DYNLRB1, ID2, SBF2, P4HB, CCDC57, HSPA5, SENP5, CALU, KLHL13, PIP5K1A, ATG4B, OGDH, H2AC6, EXTL3,
SYNJ2BP, KDM4B, NOSIP, TFPI2, WASHC4, ZNF367, HEATR5A, HOMER2, DHX8, SIRT2, RB1CC1, AP2A1, CLU, VGF, PABPC1, MYCBP2, BTRC, SLC27A1, GDF15, ERBB4, FLNA, AAK1, GOLGA4, AREG, PIK3C2A,
SLC38A2, CABIN1, DDIT3, PPP3CB, PCBP3, LDLR, TNFRSF10B, SMYD3, MIA3, GRB2, MED14, NPTN, WDR70, DNER, NREP, DNAH3, CNKSR3, KNTC1, ADIPOR2, CBFA2T2, RAD51B, DCXR, SPAG9, COL23A1, MFSD8,
HERC4, HIVEP3, DHRS2, SLC38A1, CD81, CKB, HMGCS1, ABTB2, RPL3L, RIOK3, RPS17, NHERF1, WIPF2, FASN, MPP2, ATP6V0B, RPL23, TOP1, MAP2K3, APBB2, KIDINS220, SQLE, STAT1, VPS8, H3-3B,
FARP2, TPR, PCLO, SCD, HSD17B11, MACO1, RAB11FIP1, CCSER2, SPATA17, TYW1B, SCML1, TOM1L2, CLIP2, VPS53, AFF1, CPEB4, RNF111, UBA1, GRSF1, SYT1, SRRM3, CYB5B, SERPINB9, PHF20L1, CAB39,
AP3S1, TOR1AIP2, ADAMTS6, NPC2, SELENOI, HMOX1, NPC1, ATP1B2, ZMIZ2, RALGAPA2, RNF24, PLA2G12A, GTF3C1, ARIH2, VCL, UBAP2, ZHX3, ZSWIM8, RABEP1, JPT1, RPS5, OAZ1, NSMCE2, MED9, MXD1,
TMEFF2, COG5, ARIH1, PPP1R13B, NCEH1, R3HCC1, GMCL1, POLR3A, SLC38A10, RBCK1, RNASE7, KRT19, SLC38A12, USP49, UBE4A, CAP1, FBXW7, PTPN1, CEACAM20, TUBA1A, HMGCR, AFF4, USP9X, BTAF1, NR3C2,
PITPNA, THADA, DAD1, FIRRM, NEDD4L, WSCD1, FUBP3, AP2S1, CLTCL1, SFTPA2, SLC25A16, VPS4B, LOC112694756, EEF2, SNX29, SYT12, TASP1, CCNYL1, DYNC2I1, NR1H4, HABP4, HSP90AA1, MACROD2, RPS3, CGREF1,
RSU1, MAGED1, OS9, IDH1, MAGT1, PCYOX1, GYS1, MMAB, CADM2, AP1G1, LRPPRC, TMEM41B, STK38L, DAAM1, LIMA1, APLP2, DPM1, AGTPBP1, TXNIP, LAMP2, RNF114, ARF4, PEG10, IDI1, ACSL4,
SEL1L, EPB41L5, STRN, PEAK1, TTR, ATP1A3, STAT3, KIF3B, MED29, MFSD11, MICU1, PIGM, MDM2, KMT2C, HLA-E, TEX14, ZER1, SCGB1D1, OSBPL8, MARCHF6, CDPF1, RNF216, ACAD10, DNAJB1, CLEC16A,
EXOC6B, USP8, DNM2, PNPLA2, IFT172, GART, RERE, FAF2, RARS1, AK1, RTN3, CALR, PCNX4, AFG2A, NBEAL1, FBXO33, PRDX1, SREBF1, HEXB, MT1X, SNX1, HSP90B1, GNG7, SLC35D4, MAP2K1,
CPM, PSMD2, TPST1, ATP6V0D1, TPI1, EIF5B, PLEKHB2, HERC1, FRYL, IGF2R, GALNT18, MLLT3, SOAT1, H1-0, TMPRSS9, ALDOC, KCNAB1, ACSS2, TCN2, CLPTM1, VDAC2, ACTG1, EIF4A3, PARP16, NME7,
CYP4F2, SYAP1, RTF1, SBNO1, DNM3, CALN1, ZKSCAN1, SERPINE1, H2BC5, SLC2A3, RPL8, RAB3B, ARFIP1, TRAPPC9, PLD3, TENM1, CRIM1, AMN1, LDAF1, TBC1D16, SIN3A, SLC25A21, PPM1E, PCMT1, MYO9B

Down-regulated or lower (500):
ABCC1, ABCC2, ABCC3, ABCC4, ABHD2, ACTR3, ADGRG6, AGFG1, AGO2, AGR2, AHNAK, AKAP10, AKAP12, AKR1B10, AKR1C1, AKR1C2, AKR1C3, AKT3, ALCAM, ALDH1A1, ALDH3A1, ALDH3B1, ANK3, ANP32B, ANXA11,
ANXA2, ANXA4, AOPEP, AP2B1, ARHGAP18, ARHGAP24, ARHGAP26, ARHGAP35, ARHGEF11, ARHGEF28, ARID1A, ARID1B, ARID2, ARID4B, ARRB1, ASH1L, ASPH, ASXL1, ATAD2, ATE1, ATP1B1, ATP2A2, ATP8B1, ATP9A, ATRX,
ATXN2, BABAM2, BAIAP2L1, BASP1, BAZ1B, BAZ2B, BBX, BCL2L1, BICC1, BICD1, BMPR1A, BMPR1B, BPTF, BRCA1, BRIP1, BTBD7, C5, CA12, CACNA1D, CACNA2D1, CAMK2D, CAPN2, CCND1, CCND3, CD44,
CDC27, CDC42BPA, CDR2, CENPF, CKAP4, CLASP1, CLDN2, CLIP1, CMIP, CNTN1, CNTNAP3, CNTNAP3B, COL5A2, COP1, CPLX2, CREBBP, CRTC3, CSGALNACT1, CSTPP1, CTBP2, CTCF, CTPS2, CUEDC1, CUX1, CYP24A1,
DAPK1, DCBLD2, DENND11, DENND1A, DENND5B, DGKD, DHRS3, DIAPH2, DIAPH3, DIS3L, DNAJC7, DNM1, DOCK1, DOCK10, DOCK5, DPY19L1, DSG2, DSPP, DST, DSTN, DUSP16, ECI1, ECPAS, EDN1, EFNA5,
EGFR, EGLN1, EHBP1, EIF1, EIF3A, EIF4B, EIF4G3, ELMO1, ENAH, ENO1, ENOX2, EPB41L1, EPHX1, EPS8, ERC2, ERRFI1, EVA1C, EXOC4, FAM107B, FAM13A, FAM193A, FANCC, FANCI, FBXL17, FGA,
FILIP1, FN1, FNDC3A, FNDC3B, FOSL1, FOXP1, FRMD3, FTH1, FYCO1, GALNT10, GALNT15, GAPDH, GBE1, GCLM, GCNT2, GCNT3, GLI2, GLIS3, GNAQ, GNB1, GNPDA1, GOLGA3, GOLM1, GOLPH3L, GPC6,
GPCPD1, GPHN, GPX2, GRAMD1A, GRAMD1B, GSR, GTF2I, GULP1, HDGF, HECTD1, HECW1, HIPK2, HNRNPA2B1, HNRNPC, HNRNPF, HNRNPL, HNRNPU, HNRNPUL1, HP1BP3, HSPD1, IARS1, IGF1R, IGF2BP1, IGF2BP3, IGFBP4,
IGSF1, IL1R1, IMMP2L, IQGAP2, IRS2, ITGA3, ITGB5, JMJD1C, JUP, KANK1, KANSL1, KAT6B, KCMF1, KDELR1, KIAA0319, KIF13A, KIF21A, KIFC3, KLF3, KLF5, KPNB1, KRT18, KRT7, KRT8, KRT81,
KYNU, LAMB1, LARP1, LASP1, LCLAT1, LGALS12, LGR4, LIMCH1, LIMD1, LIMS1, LITAF, LMNA, LPGAT1, LPP, LRMDA, LRP10, LRP8, LRRFIP1, LRRK1, LSM14A, LTBP1, MACF1, MAML3, MAP1B, MAP3K20,
MAP4, MAP7, MAPK6, MCM8, MCU, MED13, MED13L, MEGF9, METTL16, MGST1, MIA2, MKI67, MLLT10, MLPH, MPG, MPP3, MPRIP, MRTFB, MSI2, MSRB3, MTCL1, MTHFD1L, MTUS1, MUC5AC, MUC5B,
MYLK, MYO10, MYO19, MYO1E, MYOF, NAA25, NAP1L1, NCOA2, NCOA3, NCOA7, NCOR2, NEDD4, NEDD9, NEO1, NF1, NFAT5, NFIA, NFIB, NHSL1, NOVA1, NPAS2, NQO1, NR3C1, NRCAM, NRG1,
NRIP1, NRP1, NSD1, NSD2, NT5C2, NTN4, NUCKS1, NUMB, OPA3, P3H2, PACS1, PAN3, PAPPA, PARD3, PATJ, PBX1, PCBP2, PCDH9, PCDHB16, PCED1B, PCSK5, PDE10A, PDE3A, PDE4B, PDE4D,
PDE8A, PDGFD, PDLIM5, PDS5A, PDS5B, PDXK, PER2, PHACTR2, PHC3, PHF21A, PHGDH, PHIP, PKP4, PLA2G4A, PLCH1, PLD5, PM20D1, PON2, PPP1R9A, PRKCA, PRKCE, PRKDC, PRR11, PRRC2B, PSD3,
PTBP3, PTGR1, PTK2, PTPN12, PTPRG, PTPRJ, PTPRK, PTPRM, RAB10, RACK1, RBFOX3, RBM33, RBM47, RBMS1, RBMS2, RBPMS, RFX7, RHPN2, RICTOR, RIN2, RNASE12, RNF130, RNF145, RNF19A, RNF213,
RNF217, RNF43, RPH3AL, RRBP1, RREB1, RUSC2, S100A10, S100A4, SCMH1, SEMA3C, SENP6, SEPTIN9, SETBP1, SFXN5, SGMS1, SH2D4A, SH3D19, SH3RF1, SH3RF2, SHANK2, SHLD2, SHTN1, SIK3, SIPA1L3, SLC12A2,
SLC22A3, SLC23A1, SLC35F3, SLC3A2, SLC7A11, SLC7A5, SLTM, SMAD2, SMAD3, SMAD6, SMIM44, SMURF2, SNX5, SPATS2, SPATS2L, SPPL2A, SPSB1, SPTBN1, SREK1, SRGAP1, SRSF4, ST6GAL2, STAG2, STK32B, SUCLG2,
SVIL, SYNE2, SYNJ2, TACC2, TALDO1, TANGO6, TARBP1, TBC1D8, TBL1X, TCF12, TCF25, TEAD1, TFPI, TGFBI, TGFBR2, THRB, THSD4, THSD7A, TKT, TLK1, TLK2, TM4SF1, TM4SF20, TM4SF4, TMCC1,
TMEM87A, TMOD3, TNFRSF1A, TNPO1, TNRC18, TNS3, TOP2A, TOP2B, TPD52, TPD52L1, TPM1, TPM4, TRAM1, TRIM56, TRIO, TSPAN14, TTC27, TTC28, TUBA1B, TUBB, TUBGCP5, TXN2, UBE2E1, UBE2R2, UBE2Z,
UCK2, UGDH, USP24, USP3, USP34, VCAN, VGLL4, VIM, WDR33, WDR62, WNK1, WWC1, WWTR1, XIAP, XPO1, XRCC5, ZBTB20, ZBTB38, ZFHX3, ZMYM2, ZMYND8, ZNF207, ZNF609, ZNRF3, ZZZ3
